Organism: Mus musculus
Source: Enrichr library Gene Perturbations from GEO
Set type: genes differentially expressed after knockdown, knockout, mutation or overexpression of the named gene
Resource: http://www.ncbi.nlm.nih.gov/geo/

Up-regulated or higher (244):
Ca3, Sgcg, Ogn, Atp5pd, Sfr1, Rgs2, Ndufv3, Mgst1, Cdkn1a, Gpx3, Cish, Slco3a1, Plbd1, Gbp10, Hspb1, Ddit4, Atp5f1c, Myl9, Map1lc3a, Retreg1, Psmd14, Stard10, Calr, Apoo, Hhatl,
Cox7c, Hrc, Actc1, Dstn, Fasn, Mdh1, Ndufa11, Adipoq, Ttn, Hspd1, Oaz1-ps, Sucla2, Tagln, Irs1, Nfkbia, Rheb, Hba-a2, Dbi, Ndufv1, E430024C06RIK, Rpl8, H19, Coq2, Serping1, Tmx1,
Tecrl, Tpt1, Gm10336, Itm2b, Ndufb3, Mb, Gm10709, Tkt, Rplp0, Ucp1, Hnrnpab, Rhobtb1, Cmya5, Rpl23, Myh6, Cycs, Atp2a2, Scgb1a1, Tcim, Uqcrb, Cox5a, App, Myl2, Mdh2, Tspan3,
Idh3a, Acadm, Prdx3, Lyz1, Ifi211, Hbb-b1, Sdhb, Ankrd1, Acyp2, Mrpl22, Psma7, Zbtb16, Rtl8a, Abcc9, Scgb3a2, H2bc13, Cox4i1, Vdac2, Grb14, Micos10, Ppa1, Apoe, Plpp3, Dnaja1, Plin5,
Ech1, Snrk, Amd1, Plin4, Creg1, Nme2, Pam, Cox5b, Rpl5, Ubc, Rps26, Pigp, Gm4076, Ubb-ps, Pgk1, Gm12481, Ybx1, C1qbp, Ckm, Maob, Slc25a20, Angptl4, Igkv6-23, Asb11, Uqcrfs1,
Hsp90aa1, Ndufv2, 1200015M12Rik, Ank, Mybphl, Lpl, Acadvl, Ly6c1, Mgll, Sgk1, Gm13430, Cs, 3930401B19Rik, Ndufb8, Ndufs5, Rps6-ps4, Hspb6, Uba52, GM3601, Hspa1b, Pln, Pim3, Tacc2, Rpl3l, Pnp,
Depp1, 6720475J19Rik, Hspa5, Tmod1, Noct, Gm16409, Dld, Hint1, Mrpl39, Rps16-ps2, Sox18, Ogdh, Klf9, Rbp7, Trp53inp2, Bnip3, Atp5mc1, Fhl2, Acadl, Acta2, Psma2, Herpud1, Nppa, Gapdh, Cidea,
Atp5f1d, Hsph1, Ctss, Suclg1, Sln, Ndufa10, Fabp4, Fdx1, Prdx5, Eno3, Cacybp, Rcan2, Rps27a, C3, H3f3a, Atp5f1a, Cox6b1, Rplp2, Myl4, Ndufb9, Gm8225, Lamp1, Gm12508, Hadhb, Sptan1,
Dcn, Tmem230, B2m, Slc25a4, Tma7, Txnip, Cyp2e1, Akr1b1, Ndufa13, Ndufs8, Eci1, Bpifa1, Pyurf, Tesc, Got1, Ckmt2, Rabggtb, Atp5mc3, Pcca, Ppargc1a, Sdhc, Ddx3y, Cpt2, Lpin1, Rps2,
Cyc1, Pdk4, Ndufs1, Myzap, Myoz2, Hadh, Gm16374, Cfd, Taldo1, Clk1, Myl3, Aco2, 1200016E24RIK, Hsd11b1, Nudt4, Rpl26, Oaz1, Slc38a2, Acaa2

Down-regulated or lower (356):
Lamb2, Gabarap, Cat, Popdc2, Rwdd4a, Wnk1, Myom2, Mybpc3, Eef1a1, Ptma, Actb, Perp, Rpl36, Laptm4a, Cfl2, Ndufb2, Dbp, Qrich1, Capza2, Obscn, Atp5po, Fsd2, Ndfip1, Serpinh1, Aplp2,
Eif3f, Nrap, Bsg, Calm1, Rps13, Csde1, Gm10268, Cox17, Eif4g2, Nfu1, Tcap, Inpp5a, Mitf, Ptgds, Gcsh, Adipor1, Rpl14-ps1, Klf2, Ddx3x, Narf, Aldoa, Psmb7, Pdcd5, Rpl17, Lamtor1,
Doc2g, Smyd2, Dsp, Col15a1, Rhoa, Ctdsp1, Gm2710, Vdac3, Hnrnpul1, Kcnip2, Rps25, Ltbp4, Ndufa8, Rpl41, Myh7, Hnrnpk, Gdi2, Tuba1b, Cd200, Myom1, Bag3, Wdr1, Snrpe, Rpl6, Cnbp,
Eif4a1, Ndufs3, Cdh2, Uqcr11, Rps19, Ndufb4c, Grsf1, Tuba4a, Jph2, Pygb, Pmpcb, Hectd1, Rpl13, Idh2, Iqschfp, Actg1, Rps20, Rps5, Hmgn1, Mat2a, Tpi1, Mrpl12, Dctn2, Tmed2, Ftl2-ps,
Ndufa12, Gng11, Mrps34, Mlf1, Hk1, Ldhb, Marcks, Egr1, Hmgn2-ps1, Tnnc1, S100a1, Iscu, Erdr1x, B230214O09Rik, 2310061I04Rik, Lmod2, Morf4l1, Rpl36a, Rpl32, Pdk2, Rpl21, Lmod3, Ets1, Ywhah, Lum,
Svil, Serf2, Cfl1, Smpx, Rps27rt, Gpc1, Cct6a, Adprhl1, Psmb2, Gm10221, GM19558, H1f0, Rpl35, Cd81, Pxdn, Uqcrh, LOC630855, Acta1, Entpd4, Ss18l2, Ifitm2, Mlip, Ivns1abp, Selenow, 1110002E22Rik,
Bcam, Hspb8, Echs1, Fau, Il10rb, Rpl27, Sp3, Rps15a, Rbm20, Morf4l1-ps1, Rac1, Tmsb10, Myl12a, Cox6a2, Mfn2, Ctsd, Eif2s3x, Rpl11, Fhl1, Smyd1, Rasl11b, Mgp, Fstl1, Nop10, Ndufa3,
Eef1a2, Rpl18, Atp5mj, Stk25, Klhl9, Col3a1, C1qtnf9, Rrad, Nppb, Atp1b1, Cd36, Tmem88, Prkaca, Sord, Micu2, Nrp1, Ctnnb1, Mfap4, Gm2223, Pabpc4, Rpl3, Pacsin2, Dnajb9, Abca8a, Mgst3,
Ppia, Gm6402, Nedd8, Ldb3, Msn, Cdc42ep3, Hspb7, Lbh, Atp1a2, Gja1, Mrfap1, Cav1, Rpl13a, Dynll2, Arl6ip5, Ifngr2, Pink1, Crip2, Slc16a1, Amfr, Osbpl8, Ccng1, Prdx2, Myocd, Parm1,
Col6a3, Tmem256, Aplnr, Sorbs2, Map7d1, Mrpl55, Pkp2, Slc2a4, LOC100503721, Sar1b, Rabac1, Slc6a8, Psmb10, Rtraf, Naca, Atp5mk, Mrpl23, Elob, Fkbp3, Sox4, Lynx1, LOC100044627, Ndufa2, Cox14, Tmco1,
Mtus1, Eif5a, Ndufa5, Synpo2l, Mrpl14, Pfkm, Tsen34, Lamp2, Jup, Pkig, Rpl22l1, Vcp, Coxfa4, Timm10, Pfn1, Clic5, Cavin2, Plac9, Mrps28, Cpt1b, Uqcrc1, Rpl17-ps10, Canx, Ctnna1, Tspan13,
Prkar1a, Sod1, Gm14419, Dusp1, Ppp1r3c, Mid1ip1, Pygm, Rpl28, Paip2, Xist, Phlda1, Lgals1, Ndrg2, Rack1, Vasp, Lclat1, Vim, Gpsm1, BC094435, Hnrnpu, Rps15, Col4a2, Rps11, Ppp2r1a, Gm5526,
Gm10335, Ywhag, Hmgb1, Myadm, GM19420, Tle5, Cltc, Cyb5a, Tmem38a, Gm3150, Coro6, Rhob, Cst3, Nenf, Lrpprc, Atf1, Gm9790, Srsf5, Rpl38, Rps21, Rps8, Srl, Gpi1, Nudt3, Cnih1,
Prpf19, Ehd4, Rpl22, Atp5if1, Plxnd1, Rpl19, Clic4, Cox8b, Gsto1, Psmb4, Etfb, Ybx3, Atp5pf, Cd34, Rpl4, Mylk3, Rgs5, Ppp1cb, Nr1d2, Dync1li1, Ptges3, Rpl7a, Gm10269, Des, Acox1,
Hadha, Rpl37rt, Gm12191, Ndufc1, Aqp1, Trim63

Set: Pitx2 KO mouse GSE50399 sample 3059
Study: GSE50399
